TRIM16
Homo sapiens, CM4AI KOLF21J CRISPRi Gene Perturbation Atlas, Harmonizome

Up-regulated genes (227):
CLPSL2, SIM2, CAMK2A, GSTM5, ZNF419, RAD51AP2, LOC124904411, PCDHGB5, UGT1A8, FGFBP2, NSG2, LRRC26, TRMT61A, SESTD1, RGPD4, AGR3, NIPSNAP3A, TMPRSS11A, OASL, H2BC6, CKM, ZNF182, KCNK4, DHX16, FREY1,
DEFB1, SOD3, PGA4, APOF, TMEM156, SLC6A20, TSSK4, MRPL41, AVPR1A, TMEM184A, GIMAP4, NNMT, PCDHB6, AVP, AKAP19, CPN1, LRTM3, LMNB2, GPR83, LIN9, SMIM14, CYB5D2, ZNF503, CIMAP1D, LAD1,
ITPKA, CHADL, MYOZ2, SHF, SPSB2, STAU1, LAIR1, TMEM275, IRAG1, GH1, IL40, ZNF512B, RSPO1, SPMIP6, IL26, PRSS36, OR9H1, ARR3, BPIFB1, NRGN, NECAP2, TRAF3IP3, NPFFR1, CRIP3, TRMT10B,
ACVRL1, DCAF12L2, STRIT1, GPR132, TSPAN18, TENM4, PKD1L3, GP2, LRRIQ4, CNTN6, GREM1, RSPH10B2, FBXO2, CLDN12, APLNR, GMFG, SPI1, DNAI1, CABP7, SERPINB8, CAPN8, SPDYE6, SLC10A5, FMNL1, FAM53C,
RYR1, RAET1E, ISM2, NOX1, RHOXF2, TMC8, CCDC190, LOC124903372, YARS2, CRYGA, KCNE2, CAPS, GATA4, CD27, LYVE1, ECT2, GUCA1C, IL17RB, SIN3B, TMEM139, GARIN1A, OR10R2, SMIM43, CFAP65, FRK,
LMX1A, LILRA4, SKOR1, SHISA6, ING4, LOC128125816, NPY2R, FCRLB, RNF220, ARID3A, HAMP, RAG1, TMEM121, PLA1A, ISL2, C3orf85, NIPAL4, CCDC177, OAF, MED17, GJC1, ANKRD2, HLA-DQA1, MYH1, PRB1,
ADGRG5, CDH6, CLDN15, PEBP4, C18orf54, TRIM50, HRH2, DRD5, PPP1R3C, CCR3, BBS5, GABRD, FOXS1, TMEM176B, GAL3ST2, CCP110, SULT1A4, DCST1, ZNF705D, FBP1, KISS1R, NAT16, DES, ARMCX5-GPRASP2, HBA2,
MPHOSPH10, CRACDL, ALG1, SPRR2F, VSX1, TTLL8, CCR4, NR2F2, MYADM, MTNR1B, CTAGE9, NUGGC, CTRB1, F2, XPNPEP3, C4orf36, PPP1R14C, RASAL3, ENTPD8, CYP7A1, KCNG2, C3orf22, CWC15, KLK12, CA2,
PRR4, LMBR1L, GYPB, LMO7, BUB1, ITIH2, TBC1D28, CD53, HPGDS, SLC17A3, ALG10B, ULK1, NAPSA, EIF3C, CHTF8, MAP3K7CL, ADGRG7, CES4A, PRDM1, AOC1, IER5L, EXOC1L, SLFN12L, CDH19, MYO7B,
SMIM45, CELF6
